# BA-98-JJ31_1uM

Organism: Homo sapiens
Source: Harmonizome dataset NIBR DRUG-seq U2OS MoA Box Gene Expression Profiles
Set type: drug perturbation
Association: gene-drug perturbation associations by differential expression of gene following drug perturbation
Measurement: gene expression by RNA-seq

Dose=1uM, Quinine (Novartis, 3034034)

Increased expression (3):
- RRM2 (ribonucleotide reductase regulatory subunit M2)
- ARF1 (ARF GTPase 1)
- LSM7 (LSM7 homolog, U6 small nuclear RNA and mRNA degradation associated)

Decreased expression (1):
- RPS11 (ribosomal protein S11)

Link: https://pubchem.ncbi.nlm.nih.gov/compound/3034034
